betamethasone-1590
Homo sapiens, Harmonizome dataset CMAP Signatures of Differentially Expressed Genes for Small Molecules

Set type: small molecule perturbation
Association: gene-small molecule associations by differential expression of gene following small molecule perturbation
Measurement: gene expression by microarray

Increased expression (99):
- AZI2 (5-azacytidine induced 2)
- BCAP29 (B cell receptor associated protein 29)
- RHOH (ras homolog family member H)
- LPIN2 (lipin 2)
- CA12 (carbonic anhydrase 12)
- MAP2K1 (mitogen-activated protein kinase kinase 1)
- RAB17 (RAB17, member RAS oncogene family)
- PTMA (prothymosin alpha)
- CPD (carboxypeptidase D)
- AMT (aminomethyltransferase)
- ELMO2 (engulfment and cell motility 2)
- FLT3 (fms related receptor tyrosine kinase 3)
- ARG1 (arginase 1)
- AREG (amphiregulin)
- ZFP36L2 (ZFP36 like 2 zinc finger CCCH-type)
- KANK1 (KN motif and ankyrin repeat domains 1)
- MVK (mevalonate kinase)
- RPL27A (ribosomal protein L27a)
- ADD2 (adducin 2)
- GHRHR (growth hormone releasing hormone receptor)
- FEM1B (fem-1 homolog B)
- F3 (coagulation factor III, tissue factor)
- FN1 (fibronectin 1)
- DSN1 (DSN1 component of MIS12 kinetochore complex)
- RIOK3 (RIO kinase 3)
- PLCD1 (phospholipase C delta 1)
- PRKAB1 (protein kinase AMP-activated non-catalytic subunit beta 1)
- UBQLN4 (ubiquilin 4)
- TMT1A (thiol methyltransferase 1A)
- IL1R2 (interleukin 1 receptor type 2)
- ATXN7 (ataxin 7)
- GPR65 (G protein-coupled receptor 65)
- CCHCR1 (coiled-coil alpha-helical rod protein 1)
- SDC2 (syndecan 2)
- ADORA3 (adenosine A3 receptor)
- CXCR4 (C-X-C motif chemokine receptor 4)
- OGFR (opioid growth factor receptor)
- KLF13 (KLF transcription factor 13)
- NCF1C (neutrophil cytosolic factor 1C (pseudogene))
- HLA-DOA (major histocompatibility complex, class II, DO alpha)
- ZBTB16 (zinc finger and BTB domain containing 16)
- LCP2 (lymphocyte cytosolic protein 2)
- SLC11A1 (solute carrier family 11 member 1)
- MACF1 (microtubule actin crosslinking factor 1)
- RHEB (Ras homolog, mTORC1 binding)
- MCAM (melanoma cell adhesion molecule)
- AIF1 (allograft inflammatory factor 1)
- RPL37A (ribosomal protein L37a)
- TUBA4B (tubulin alpha 4b)
- RPS2 (ribosomal protein S2)
- FLRT2 (fibronectin leucine rich transmembrane protein 2)
- AHNAK (AHNAK nucleoprotein)
- ZNF280D (zinc finger protein 280D)
- SOAT1 (sterol O-acyltransferase 1)
- USF2 (upstream transcription factor 2, c-fos interacting)
- MAML3 (mastermind like transcriptional coactivator 3)
- MYL10 (myosin light chain 10)
- ZNF3 (zinc finger protein 3)
- CRCP (CGRP receptor component)
- FPR1 (formyl peptide receptor 1)
- ITGA7 (integrin subunit alpha 7)
- DUSP1 (dual specificity phosphatase 1)
- IFNGR1 (interferon gamma receptor 1)
- SAT1 (spermidine/spermine N1-acetyltransferase 1)
- SLA (Src like adaptor)
- H2BC6 (H2B clustered histone 6)
- NFKBIA (NFKB inhibitor alpha)
- CIZ1 (CDKN1A interacting zinc finger protein 1)
- MAFB (MAF bZIP transcription factor B)
- RECQL4 (RecQ like helicase 4)
- VIPR2 (vasoactive intestinal peptide receptor 2)
- MRE11 (MRE11 double strand break repair nuclease)
- RETREG2 (reticulophagy regulator family member 2)
- PER1 (period circadian regulator 1)
- AP1G1 (adaptor related protein complex 1 subunit gamma 1)
- EIF1 (eukaryotic translation initiation factor 1)
- NET1 (neuroepithelial cell transforming 1)
- NACA4P (NACA family member 4, pseudogene)
- RECK (reversion inducing cysteine rich protein with kazal motifs)
- SAP30 (Sin3A associated protein 30)
- RPL7 (ribosomal protein L7)
- MT1HL1 (metallothionein 1H like 1)
- NFX1 (nuclear transcription factor, X-box binding 1)
- CCL20 (C-C motif chemokine ligand 20)
- MBOAT2 (membrane bound glycerophospholipid O-acyltransferase 2)
- RNF144A (ring finger protein 144A)
- NTRK2 (neurotrophic receptor tyrosine kinase 2)
- CCPG1 (cell cycle progression 1)
- KAT2B (lysine acetyltransferase 2B)
- PSTPIP2 (proline-serine-threonine phosphatase interacting protein 2)
- TSC22D3 (TSC22 domain family member 3)
- KLF9 (KLF transcription factor 9)
- TPST1 (tyrosylprotein sulfotransferase 1)
- IGFBP7 (insulin like growth factor binding protein 7)
- IRAK3 (interleukin 1 receptor associated kinase 3)
- ACSL1 (acyl-CoA synthetase long chain family member 1)
- SAMSN1 (SAM domain, SH3 domain and nuclear localization signals 1)
- MPP2 (MAGUK p55 scaffold protein 2)
- AKAP7 (A-kinase anchoring protein 7)

Decreased expression (100):
TEX30, CLPB, FURIN, NRIP3, RAB4B, PELI1, IER3, MITF, MRM1, GPATCH3, ZNF189, ARMCX5, BCL7C, LGALS9, CEP170B, C1orf54, ANAPC2, COMMD9, NAGPA, EGR2, RWDD2B, RNF220, HTR6, MCM3AP-AS1, TNFRSF12A,
MUL1, SUZ12P1, POLE, GID8, SLC39A1, PIP5K1C, RGS2, MFSD11, ERCC2, ZNF654, ZNF529, RPUSD2, SRRD, C1GALT1, MATK, KIFC1, GPR18, NUP93, LAMP5, PNOC, NABP2, P2RY6, ARFGAP1, TAC3, BABAM1,
RPL39L, MACROD1, TBL3, MAGEF1, RPS6KA4, PNRC1, ZSCAN5A, MPDU1, IFITM3, CCL2, OR2C1, SCYL2, GTF2F2, IPPK, SLC39A7, ARMC7, MYO9A, JRKL, ASRGL1, LZTFL1, FCGR2B, POP1, GMPPB, AAAS, PELP1,
ERO1A, CDKN1A, PARP16, MS4A6A, USB1, EAF2, STAC, LIAS, PTOV1, AGO1, ANKZF1, FCHO1, CDK5, SASH3, SNRPC, BATF, ERCC8, C8orf44, FCGR1BP, ERF, RBM47, AP1G2, LPXN, MMP2, TIMM10B
